Gene list: NVP-AUY922 GSE19638 mcf7:141
Species: Homo sapiens
Database: Enrichr library MCF7 Perturbations from GEO
Study: GSE19638
Set type: genes differentially expressed in MCF7 cells after a perturbation
Resource: http://www.ncbi.nlm.nih.gov/geo/

Up-regulated or higher (329):
RAB10 UBE2B MT-ND4 DNAJA4 BEX3 CKS1B TAF7 OS9 BIRC2 GPHRB GOLPH3 SLC5A3 RBX1 CNBP SMIM14 PKIB ANP32A GPX8 RUMY4 ARPP19 MOB4 TSPYL4 TM2D3 PTGES3 GPN1
CHORDC1 PPP4C SOD1 P4HA2 USP32P2 CETN3 CHRNA5 PPP1R15B SEMA3C C18orf32 THUMPD1 CDIPT CSDE1 KHDRBS1 SLC7A5 HSP90B1 RHBDD2 NDUFB1 MORF4L2 LMAN2L BZW1 TXN ID3 VCF1 APPBP2
CHMP5 TSPAN13 MTCH1 HSPD1 NDUFS5 PTPRK GOLPH3L PRDX5 ZFAND2A MTDH PPP2CB DNAJB1 CDKN1B HIF1A VBP1 SUB1 SRSF5 DPM1 LAP3 MT-CO3 CCT6A TSPYL1 FXR1 RPS8 SERPINH1
MT-CO1 CA12 ATP6V1G1 SPIN4 BCAP31 SSB STIP1 CCT3 PSMA6 SERINC5 EBPL PPP1CC NUDT19 UBQLN1 MICU2 BANF1 USP11 EIF3E EID1 RPS9 TMEM123 HSPE1 CCT2 LOC100507455 PPM1B
B3GALNT1 AZIN1 MRPL18 OTUD6B SLC26A11 CACYBP CBX3 PNMA1 HIBCH ATP1B1 BRIP1 LOXL1 NPTN MORF4 CMTR2 CRYZ SARAF TTC3 PRDX6 RTN4 BMI1 LOXL1-AS1 DYNLL1 TMBIM4 SMIM15
CDH1 CCDC117 RPL26 COX7A2 PRMT3 ATP5F1E RYK MRPS6 TMEM167A EIF4A2 MALAT1 NBPF10 ARPC2 CCT5 HSPA4 LYPLA1 RPN1 SACK1D HNRNPH1 MYO5C CREG1 PIM3 CKS2 PLOD3 INTS2
SELENOF TMEM97 CANX TXNIP HSPA1B CS PTP4A1 HNRNPR DNAJA1 EIF5 NOTCH2NLA BAG3 IRS1 SETP4 CPNE3 CD164 RPL22L1 ITM2B HMMR UFL1 STAG2 SEC22B UBE2D3 SRP14 LOC100505937
ARL6IP1 RBM3 FKBP4 TM9SF2 SNX3 LMBR1 TMEM135 NUP35 NORAD NACA4P PTMA SERP1 PSMD10 MAD2L1 GPRASP2 CHCHD10 NUDC ITGAV GPBP1 AHSA1 CNIH1 NBPF11 HSPB8 UGDH ABHD3
YWHAQ SELENOW NDUFA5 NAA50 ZDHHC20 APP HSPA9 PAPOLA FZD6 HSBP1 NUCKS1 PRMT6 HACD3 DEDD2 LGALS1 RSRC2 NCOA3 TRMT112 KTN1 LOC100134445 H1-0 TPD52L2 CASP7 ANLN DYNC1I2
PRDX1 LMNB1 SDHD RPN2 RSL24D1 HNRNPK PTMAP5 ZBTB41 PRKAR1A RTF2 TMEM14A DNAAF2 HSPA4L FTL IGF1R RBM24 SPIN1 PPME1 HSPH1 AP1S1 SUCO HSP90AB1 AMOTL2 GTF2H3 WWP1
TM9SF3 WAC-AS1 TYW3 PCBD1 TOB1 CSRP2 ERH LRIF1 NBPF20 HACD2 SLC12A7 DNAJB6 ISOC1 ST13 CLDN12 PPID MICA E2F6 SELENOS TCP1 LOC728825 HSP90AA1 ARMC1 GPHRA EPCAM
C6orf62 TARBP1 CCT4 HIKESHI NEAT1 SET CAP2 UGCG DSP ODC1 ANXA2P2 AMZ2 TRIM16 TMEM64 SERINC1 NEDD8 NBPF14 LPCAT1 CLU PRPS2 MAL2 RBM23 KIF14 NUCLEOLIN XPO1
MMADHC USP32 HSPA1A UBE2C SH3BGRL NMI DEK TOMM20 NRAS SPTSSA ZNF146 NBPF15 SPR PSMA4 PABIR2 H4C3 TRAPPC8 MT-CO2 PPP1CB YWHAG HNRNPA2B1 DYNLT3 CIAO2A SLC25A24 S100A14
SLC19A2 ME1 HSPA8 SURF4

Down-regulated or lower (271):
AARS1, ACP1, ACTB, ACTG1, AFG3L2, ANP32B, AP2M1, APEX1, ARF4, ARPC3, ASNS, ATF4, ATOX1, ATP1A1, ATP5F1B, ATP5MC3, ATP5MK, ATP5PB, ATP6V0D1, ATP6V1F, BCAS2, C14orf119, CALM2, CBX4, CCNB1IP1,
CEBPB, CERS2, CHCHD2, CIAO2B, CLIC1, CLIC3, COX6A1, COX6B1, COX8A, CSNK2B, CYC1, DDX1, DDX39A, DDX47, DDX5, DHX15, DNAJA3, DYNLT1, ECHS1, EDF1, EEF1A1, EEF1A1P9, EEF1A2, EEF1B2, EEF1G,
EIF3CL, EIF3D, EIF3H, EIF3L, EIF4A3, EIF4H, EIF6, ENO1, ERRFI1, FAU, FBL, FEN1, FTH1, GAPDH, GDI2, GFUS, GGCT, GLRX5, GNB2, GNG5, GPI, GYG1, H2AZ1, H2BC12, H3P6,
HAT1, HMGB3, HMGN1, HMGN2, HNRNPF, HSPA5, HSPB1, IARS1, ID1, ID2, IER2, IER3, ILF2, IMP4, IMPDH2, INTS3, JPT1, JTB, JUP, KARS1, KPNA2, KRT18, KRT80, KRT81, LAPTM4A,
LDHA, LOC729680, LRATD2, LRR1, LUZP6, LY6E, MCM2, MCM6, MCM7, MDH2, MELK, MLPH, MORF4L1, MRFAP1, MRPL14, MRPL15, MRPL21, MRPL3, MRPL9, MRPS18B, MRPS21, MRPS7, MT-ND2, MT1H, MTHFD1,
MYC, MYL12A, MYL12B, MZT2A, NARS1, NAXE, NCAPG2, NCOA4, NDUFA3, NDUFA8, NFKBIA, NHP2, NICOL1, NMD3, NME1, NME1-NME2, NOL11, NONO, NOP10, NPM1, NQO1, NSA2, NUP107, PDCD10, PHB2,
PIH1D1, PKM, PLEKHF2, POLR2G, POLR2L, POP7, PPA1, PPCS, PPIA, PPM1D, PPP1CA, PRDX2, PRIM1, PSMB3, PSMC2, PSMD6, PTRH2, RAB1A, RACK1, RAD51C, RAN, RBBP7, RFC4, ROMO1, RPF2,
RPL10A, RPL12, RPL13, RPL13A, RPL13AP6, RPL17, RPL18AP3, RPL21, RPL23A, RPL24, RPL3, RPL30, RPL32, RPL34, RPL35, RPL35A, RPL36, RPL36A, RPL37A, RPL4, RPL41, RPL5, RPL6, RPL7A, RPL8,
RPL9, RPLP0, RPLP0P6, RPP21, RPS11, RPS14, RPS15, RPS15A, RPS16, RPS17, RPS18, RPS19, RPS2, RPS20, RPS21, RPS23, RPS27, RPS29, RPS3, RPS3A, RPS4X, RPS6KB1, RPSA, RRM2, RRS1,
S100A10, S100P, SAP18, SCRIB, SEC11A, SEC61B, SFN, SLC10A3, SLC25A3, SLC25A5, SLC38A2, SMAP1, SNHG8, SNRPB, SNRPD2, SNRPD3, SNRPF, SPCS1, SRM, SRSF2, STRA13, STUB1, TFF1, TFRC, TMSB4X,
TOMM6, TPT1, TUBA1B, TUBA1C, TUBB, TUBB4B, TUBB6, TYMS, UBA52, UBC, UBE2S, UCK2, UFC1, UFD1, UNG, UQCRFS1, VMP1, XRCC5, YBX1, YWHAB, YWHAZ
